MCMBP
Homo sapiens, Harmonizome dataset LINCS L1000 CMAP CRISPR Knockout Consensus Signatures

minichromosome maintenance complex binding protein. This gene encodes a protein which is a component of the hexameric minichromosome maintenance (MCM) complex which regulates initiation and elongation of DNA. Multiple transcript variants encoding different isoforms have been found for this gene. [provided by RefSeq, Jan 2012] (NCBI Entrez Gene Database, 79892)

Link: https://ncbi.nlm.nih.gov/gene/79892
Set type: gene perturbation
Association: gene-gene associations by differential expression of gene A following perturbation of gene B
Measurement: gene expression by L1000 assay

Increased expression (250):
GNAS KRT5 HS2ST1 CXADR GLOD4 FCGBP ZFP36L2 RGCC VNN1 LTF CHI3L1 HTRA1 SLC16A1 KRT14 S100A8 GABRP BRCA1 ID3 KRT15 LGALS4 SPOCK1 SERPINB5 WASHC4 DSP ABLIM1
PRSS21 SLC2A5 OXA1L MUC2 GNAI1 PUF60 ADM HMGCS2 BMP4 MMP12 PAN2 FABP5 VSNL1 COG7 SCN3A TM9SF3 TLR4 SIRT3 UGT2B28 PRTN3 FXYD5 PLA2G4A EFNA1 GAP43 RGS4
NDFIP1 ACAA2 FGF9 DLK1 PDE4B TIMM22 AOC1 DKK1 KRT6B SHB ABCC3 ETFB F3 CEACAM1 THBS2 GJA1 EIF3F FOXG1 MBOAT2 BGN CTSB LRP4 ANG KLK10 ABAT
PROM1 PTPRO IVNS1ABP CDH17 CIAO3 EIF5A IL1R2 F2RL1 PITX3 S100A7 PRG2 ST14 MBD2 CHAC1 POLR2D ANXA1 SPINK4 GPA33 TMEM158 INHBB CDH13 TUBA1A COL10A1 POU4F1 SLC2A3
STMN2 SYT11 PTPRE CES1 LXN EPS8L3 MUC5AC FGB DUOX2 ID1 CYP3A5 CEMIP ACP2 RUBCNL SYT17 MAB21L2 TAGLN3 COL11A1 HPD A2M PERP NAGPA CDC20 TUBB2B EDN3
TG TREM1 ZNF365 CLDN8 HBD ABCC1 GFAP ANXA3 MUC4 L1CAM SGK1 SLC39A14 SIRPA UXT TM4SF4 CA2 IFNAR1 CEACAM8 OLFM4 LRRC8D COX5A CTSD DIPK1A DAD1 CYP27A1
COL8A1 NEK3 VDAC2 TYRP1 CRYBG1 CHST15 FAR2 GUSB F12 NRCAM KLF5 FGA HACD2 MEN1 GADD45A SDC1 CALML3 DHX32 AKT3 MT1X CNTN1 MT1F CST1 CYTL1 DEFA4
GMFG CYP27B1 PI3 SAT1 TICAM1 ALDH1A1 SEMA4G LRRN3 NPR3 CD38 CTSS AKAP1 CEBPG PABPC4 PDGFRA PELI1 FNTA CEACAM7 CADM1 PDE8B CD74 S100A10 PDCD4 FGG IFI27
TNFSF4 MRPL19 H1-0 A1CF MS4A12 CAMP PTPRN2 ADD3 MAGEA3 FABP1 NEFM POLR2I SV2A MARCKS HMGA1 IQGAP2 DYNC1I1 FGFBP1 WFDC1 DNAJC6 ACAT2 OSBPL10 SH3TC1 TMEFF1 MYB
ANPEP GPD1L MSMB RGS10 DIRAS3 ESD HK3 IMPA1 PKP1 CD79B PARN NPIPB3 PRPSAP1 TM4SF20 RAB29 KRT17 MKI67 PMP2 ZNF804A CPSF1 ASGR2 MT1G CHEK2 PSD3 BACH2

Decreased expression (250):
SSBP2, FIS1, ADAMTS1, ALDH7A1, SRC, RNF167, CLU, CCL19, CST3, STK26, AGR2, PTGS2, CHRDL1, CTSH, PTGES, HSPB8, KANK2, DCLK1, TENT5A, PTK2, COPS7A, TPM4, CYB5A, STAT3, MAT2A,
DUSP5, COL14A1, AXL, UGCG, ADIRF, COL21A1, HERC5, COL4A5, GPX3, NUSAP1, FLRT3, S100P, TBC1D9, SLC24A3, TGM2, CYP4B1, PAK1, PLEKHA5, ABCG1, FGF13, OLFM1, OSR2, ITM2A, CXCL13, IDO1,
SPON2, PPP1R3C, ID4, CYP1B1, SLC39A6, RNASE1, KIAA0232, LPCAT1, AMIGO2, CPB1, BIRC3, HSPA4L, TOX3, RHOB, EPHX1, TSPAN13, GUCY1B1, CITED2, CCND1, PPARG, TNFAIP6, APOBEC3G, TNFAIP2, BCAT2, AKR7A2,
ARHGAP29, FNBP1, DSE, WFDC2, GDF15, CAV1, STOM, MBOAT7, LOC105375355, CTSW, GRIA2, FAM3C, PRDX2, IL6, PRKCB, GPRC5A, FBXL5, XIC, SULT1C2, CCL20, ZSCAN31, SELENOP, MAGED1, THBD, RAB9A,
CPM, BAG2, JCHAIN, TNC, CTSK, YBX3, PTPN13, MFAP4, CXCR2, C1R, SEPTIN10, CBX6, TCTA, GSTT1, IMPA2, RSF1, CXCL1, ADGRG2, SPART, ACKR1, GALNT11, NTS, SGMS1, G0S2, MLF2,
RAB20, OBSL1, TOM1L1, RPS6KA5, RAPSN, IL6R, FADS1, CGA, NOTCH3, CP, DAPK1, GAB2, KCNS3, WT1, PLAT, SERPINB9, TLR2, NR0B1, LYPD1, STK3, ENSA, IFI44L, GZMA, RBM47, LUC7L3,
STC1, PFKM, PLEK, RASGRP1, SERPING1, TNS1, MEIS1, LIMCH1, OGN, ESR1, MAP3K8, NKG7, FXYD1, SPON1, FCER2, LPXN, ENO2, CYFIP2, MNAT1, SERPINF1, BEX1, SYNE1, INPP5A, PFDN4, NYNRIN,
DEFB1, NEK7, SFRP1, PCLAF, CXCL5, TGFBI, NR2F2, NDNF, PRKAR1A, PBX1, AKR1C3, SERPINH1, BMP2, AFF1, MELK, TRIP6, NAT1, STEAP4, NXT2, MIR22HG, STAG2, CAV2, CDC42EP4, GZMB, PRF1,
RAPGEF2, PLPP1, LAMA5, MLPH, DAAM2, GCNT1, MX2, B3GALNT1, OLFML3, CD99, MGLL, LANCL1, HS3ST1, HAL, LAMP3, PTER, ATXN1, GBP1, RAB38, PPA2, BABAM1, ABCC4, TFPI2, SMYD3, EPHX3,
TIMM17B, WDFY3, GPRC5C, PLTP, FCGR2A, HPGD, GSTA4, ANKS1A, TCEAL9, ITPR3, TBL1XR1, PTP4A2, TBL1X, CFB, BAG1, CLSTN2, SOWAHC, KCNE4, SCGB1A1, FCER1G, TYROBP, BMI1, ANXA5, EMX2, SLC34A2
